Organism: Homo sapiens
Source: DSigDB
Evidence: expression signature from Connectivity Map microarrays

Up in HL60 cells (1):
COG5

Up in MCF7 cells (26):
- ATF3 (activating transcription factor 3)
- BHLHE40 (basic helix-loop-helix family member e40)
- DDIT3 (DNA damage inducible transcript 3)
- DDIT4 (DNA damage inducible transcript 4)
- DNAJB9 (DnaJ heat shock protein family (Hsp40) member B9)
- EGR1 (early growth response 1)
- FOS (Fos proto-oncogene, AP-1 transcription factor subunit)
- GDF15 (growth differentiation factor 15)
- H2AC7 (H2A clustered histone 7)
- H3C1 (H3 clustered histone 1)
- H3C10 (H3 clustered histone 10)
- H3C11 (H3 clustered histone 11)
- H3C12 (H3 clustered histone 12)
- H3C2 (H3 clustered histone 2)
- H3C3 (H3 clustered histone 3)
- H3C4 (H3 clustered histone 4)
- H3C6 (H3 clustered histone 6)
- H3C7 (H3 clustered histone 7)
- H3C8 (H3 clustered histone 8)
- JUN (Jun proto-oncogene, AP-1 transcription factor subunit)
- KLF6 (KLF transcription factor 6)
- MAFF (MAF bZIP transcription factor F)
- PHLDA1 (pleckstrin homology like domain family A member 1)
- PMAIP1 (phorbol-12-myristate-13-acetate-induced protein 1)
- SLC7A11 (solute carrier family 7 member 11)
- TNFAIP3 (TNF alpha induced protein 3)

Down in PC3 cells (1):
- APP (amyloid beta precursor protein)

Up in PC3 cells (18):
IRF9 PMAIP1 IFIH1 IFI44 ZC3HAV1 IFIT3 IFIT2 COG5 STAT1 OASL RIGI CXCL2 OAS1 HERC5 IFIT1 MX1 ALAS1 ATF3

Compound: econazole
